Gene set: Methiopril
Species: Homo sapiens
Database: Enrichr library LINCS L1000 Chem Pert Consensus Sigs
Set type: genes differentially expressed after treatment with a drug or compound
Resource: https://maayanlab.cloud/sigcom-lincs/#/Download

Up-regulated or higher (244):
ACSL6, ADD3, AK4, ALDH3A1, ANP32E, ARG1, ARHGAP26, ARHGEF6, ASCL1, ASPM, ASXL2, ATP10B, BATF3, BBOX1, BCL2A1, BCL2L14, BHLHE41, BIRC3, BLM, BPHL, BUB1, CAPN3, CCL20, CCNB2, CCNF,
CCNG1, CD59, CD69, CD74, CDC14B, CDC20, CDC42EP4, CDC45, CDCA4, CDH3, CENPF, CENPU, CFI, CHL1, CHPT1, CIB1, CKS2, CLDN10, CLDN8, CLEC11A, COCH, COG7, COPS7A, CREB3L1, CRELD2,
CSGALNACT1, CSPG5, CSRP2, CX3CL1, CXADR, CXCL1, CXCL12, CXCL2, CXCL3, CXCL5, CXCL8, DCLRE1C, DHFR, DHRS3, DIAPH2, DNAJC9, DTL, DUSP6, ECHDC2, EHF, EPCAM, EPHB2, ERAP2, EYA2, FABP7,
FAM107A, FAM171A1, FCGBP, FGF1, FMO2, FOXG1, FTO, FYB1, GABRP, GAP43, GCA, GINS2, GLDC, GMDS, GNAL, GNAQ, GPM6B, GTPBP8, HERC5, HLA-DQA1, HLF, HMMR, HSP90AA1, HSPD1, IDH2,
IDO1, IFI44L, IFIT1, IKBKE, IL1B, IL2RG, IL6ST, IQGAP2, ITM2C, KCNJ15, KCNJ16, KDM3A, KIF14, KRT5, KYNU, LAMC1, LCN2, LDLRAD4, LIPT1, LMO4, LTF, LY75, LZTS3, MDK, MGAM,
MIF, MMP10, MMP12, MMP9, MRPL40, MRPS16, MSH2, MSMB, MSRA, MUC5AC, MXI1, MYB, MYCL, NASP, NCK1, NEK4, NFIB, NGRN, NID2, NME4, NME5, NMI, NMRK1, NPM1, NQO1,
NR2F1, NRIP3, NRN1, NUCKS1, NUSAP1, OAS2, OGA, PADI2, PAK1, PBK, PDE4B, PDZD2, PDZK1IP1, PER2, PI3, PIP5K1B, PITPNC1, PLAC8, PLAT, PLBD1, PLGRKT, PLP1, PMP2, PRC1, PROM1,
PRRG4, PSIP1, PTPRZ1, PTTG1, R3HDM2, RAB27A, RANBP1, RARRES1, RBMS1, RFC5, RGS1, RGS20, RMI1, ROBO1, RPL35, S100A7, S100A9, S100B, SAT1, SATB2, SELL, SERPINA3, SERPINF1, SFRP1, SLC15A2,
SLC1A1, SLC22A4, SLC25A12, SLC25A37, SLC44A4, SLC4A4, SLC6A14, SMARCA2, SMC2, SORD, SPARC, SPRR3, SPTBN1, SSBP2, ST3GAL6, STEAP1, STOM, STXBP6, TARBP1, TCN1, TDP1, TENT5C, TF, TFCP2L1, TMC5,
TMEM268, TMPRSS4, TMT1A, TNFAIP3, TNFAIP6, TNFSF10, TOMM20, TPX2, TRIB2, TSPAN8, TTF1, TTK, UBE2C, UCHL1, UQCRH, VAV3, VPREB1, WNT5A, WNT5B

Down-regulated or lower (244):
ACAA2, ACSL1, ACTC1, ADGRE2, ADGRG2, ADIRF, AKR1C1, AKR1C2, AKT1, AMIGO2, AMOTL2, ANKRD10, ANXA4, AOC3, AOPEP, APOD, ARHGAP29, ARNT2, ASNS, ASS1, ATP2A3, BAD, BCAS4, BEX1, BGN,
BRD4, BTBD3, C1QA, C2CD5, CADM1, CALHM2, CAMSAP2, CAV1, CCN5, CD14, CD36, CD40, CDH13, CFD, CFH, CHAC1, CHGB, CILP, CITED2, CKM, CLEC3B, CLIC3, CLU, CNPY3, COL3A1,
CPB1, CRCT1, CREB1, CRIP1, CSK, CST1, CST4, CTSA, CTSL, CYFIP2, CYP26B1, DAB2, DAPK1, DCLK1, DCN, DDAH1, DEGS1, DKK1, DLC1, DNAJC12, DPYSL2, DUSP11, ECM1, EEF1A2, EHD1,
ELF4, ENAH, ENPP1, ENPP2, EPHA2, EPS8, EPS8L2, ETFA, EXT1, FABP4, FADS3, FBXO21, FCER1A, FCMR, FGA, FGB, FHL1, FILIP1L, FKBP4, FOXO1, FRZB, FTH1, FUT1, GADD45A, GCH1,
GCNT3, GJA1, GNAI1, GPNMB, GRB14, GSTA1, GSTM3, GULP1, HBB, HMOX1, HOPX, HOXC6, HPGD, HSD17B2, HSPB3, HSPB7, HSPB8, ID2, IDH3A, INHBB, IPO13, IRS1, KCNK3, KLHDC2, KRT8,
LAMP1, LDOC1, LGALS4, LPCAT1, LUM, LY6E, MAEA, MAN2A1, MAP7, MB, MEST, MET, MICALL1, MICU2, MMP19, MMP2, MOSPD1, MTCL1, MYL1, MYO1D, MYOF, NCOA3, NFATC3, NFKBIE, NIT1,
NNMT, NPY1R, NVL, NXN, ORC1, OSBPL10, PAFAH1B1, PAPSS2, PDGFD, PEG10, PGRMC2, PIEZO2, PLAAT3, PLEC, PLEKHM1, PMP22, POGK, PON3, PPL, PPP1R3C, PRELID3B, PRELP, PRSS3, PTGIS, PTS,
PVALB, RARRES2, RCAN2, REEP1, RGS16, RHOD, RHOF, RIN2, RNASE1, RND3, RNF115, RRS1, RTN1, RTN2, SDC4, SEMA3B, SFTPA2, SFTPB, SFTPC, SFTPD, SGK1, SIAH2, SLC25A20, SLC29A1, SLC38A1,
SLC39A14, SLC4A2, SLC6A8, SLC7A1, SLC7A5, SLCO3A1, SLCO4A1, SNAI2, SNX7, SPINK1, SPON2, ST6GALNAC5, STAB1, STMN2, TAX1BP3, TBC1D9, TDO2, TENT4A, TGFB1, THBS2, TIMP1, TLR4, TM4SF4, TMEM165, TMEM70,
TMPRSS3, TMSB15A, TNNC1, TNNC2, TNNI2, TNNT1, TPSAB1, TRIB3, TTN, TUBA3D, UBB, UGT2B15, WASF1, WASHC5, WTAP, ZFPM2, ZNF185, ZNF217, ZNF586
